Organism: Homo sapiens
Source: Enrichr library MCF7 Perturbations from GEO
Set type: genes differentially expressed in MCF7 cells after a perturbation
Resource: http://www.ncbi.nlm.nih.gov/geo/

Up-regulated or higher (254):
PSME1, SEC61B, SLIRP, INHBB, BCAS2, COX6A1, RPS27, RPS18, HMGB2, IER3, SNHG6, OAZ1, JTB, EVL, CKS1B, NPIPB5, RPL32, COX6B1, NDUFS3, PEBP1, S100P, EEF1A1P9, EIF5A, SET, RPS11,
H3P6, BEX3, CALML5, SLC38A2, CYBA, MUC1, PTMA, PCP4, TSTD1, ZNHIT1, DYNLT1, BCAS3, ATP6AP1, ATP5MC2, WDR83OS, RPL13AP6, FMC1, PSMC3, MRFAP1, COX14, RPLP0, IRF2BPL, AP1S1, MLPH, H2AC19,
RAB13, RPS9, HES1, SYBU, SNRPD2, RAD23B, MZT2A, HLA-DRB5, SHH, RPL12, CDKN1B, ASS1, PAFAH1B3, NUTF2, HLA-DRB1, UBE2M, DAP3, BMI1, H1-2, BAX, FIS1, UGDH, ID2, KLK11, OCIAD2,
GAPDH, RPL13, COX16, DKK1, EIF4A3, IER2, MT2A, ALYREF, HMCN1, SPINT2, LINC01003, ATP5MF, TSEN34, NDUFB2, RPS6, UBA52, IFI6, PODXL, CYFIP1, LSM7, SLC7A5, DNMT1, MSMB, LOC645722, RPL9,
H4C3, RPL41, AKR7A2, RPS2, RPL37A, SRSF9, DPM3, NDUFS5, RPL30, RPS17, NDUFB11, DDX39A, RPL23A, MT-ND6, RPS8, TMEM258, ALDOA, IFITM3, RPS20, MPG, SNRPD3, LUZP6, SEM1, AGR3, ARMCX6,
RPP21, ELOB, ARF5, TFF1, EEF1A1, ACTG1, SEMA4C, LMNB1, MRPS33, NEAT1, AGR2, HMGN2, MT-CO1, CLIC3, UBE2S, RPL7A, NORAD, LOC100506100, JUN, RPS27L, KRT8, DCTPP1, SLC7A2, SRP9, SPCS2P4,
RPLP2, COX8A, RPS19, HINT2, TMA7, ATP5MG, EGR1, SBDS, STARD10, SRSF5, POLR2G, SMIM14, HILPDA, MIF, S100A13, ARPC1A, MT-CO2, ANP32B, PPP1CC, TMSB4X, RAMP3, ACKR3, H2BC5, CCN5, GABARAPL2,
MT1H, TCEAL3, IFITM2, CA12, NDUFA3, TCEAL1, RPS5, SURF1, HSD17B10, ROMO1, ISG15, ECI1, SETP4, IFITM1, NDUFA13, LAMTOR4, PPP1CA, LXN, RPL35, DAD1, PFDN5, C12orf57, H2BC12, RUVBL2, HNRNPA1P10,
FAU, MT1X, FOS, CHCHD2, CD9, PRMT1, EMP2, COX6C, KRT19, RBX1, YWHAB, ATRAID, SLC38A1, FXYD3, CKS2, NUDT15, CA2, RPS3A, LAMTOR1, RAB31, MT1HL1, PRDX5, AMIGO2, MIR1244-3, ADI1,
POLR2J, DCXR, TPT1, EEF1G, TRMT112, HSBP1, EDF1, FBP1, EEF2, MRPS24, STRA13, SLC25A5, SFXN2, RPS16, RPL21, SLC25A6, RPL28, GNG10, KRT18, RPL29, SSR4, OST4, LGALS1, CDK2AP1, SNRPG,
CDIPT, RPL24, HNRNPK, GATA3

Down-regulated or lower (346):
ABRACL, ACOT13, ACTB, ACTN4, ADIPOR2, ADRM1, AHSA1, AK3, AKR1C1, AKR1C3, AKT1, AMZ2, ANXA2, ANXA2P2, AP2M1, APPBP2, ARCN1, AREG, ARF3, ARMC1, ARPC2, ATP5MK, ATP6V0D1, ATXN7L3B, AURKA,
AZIN1, BANF1, BASP1, BLOC1S5, BRIP1, BRK1, BTBD1, BZW1, BZW2, C2orf69, C6orf62, CACYBP, CANX, CBX1, CCNC, CCND1, CCNG1, CCNI, CCT2, CCT3, CCT4, CCT5, CCT6A, CCT7, CD164,
CD24, CD63, CDV3, CEBPB, CENPB, CERS2, CFL1, CLIC1, COPS3, COX7A2, COXFA4, CRABP2, CS, CSE1L, CSNK2B, CSRP1, CXXC5, CYP1B1, DCPH1, DDX39B, DICER1, DLD, DNAJA1, DNAJB1, DNAJC1,
DPM1, DSTN, DYNLL1, EEF1A2, EEF1B2, EIF2A, EIF2AK1, EIF3CL, EIF3D, EIF4B, EIF4G2, EIF4H, EIF5, ENO1, ENOPH1, EPR1, ETFA, F8A1, FAM220A, FKBP1A, FLNA, FTH1, FTL, FUCA2, G6PD,
GARS1, GDI2, GGCT, GHITM, GMNN, GNG5, GPI, GPX3, GRB2, GTF3C6, GYG1, H2AZ1, HACD3, HDGFL3, HEBP2, HEXB, HIGD1A, HK1, HLA-C, HMGA1, HMGN3, HNRNPA2B1, HNRNPA3, HNRNPH1, HSP90AA1,
HSP90AB1, HSPA1A, HSPA8, HSPD1, HSPE1, HSPH1, IDH1, IGF1R, IGFBP4, IMPDH2, INSIG1, IRAK1, ISOC1, ITPRID2, JPT1, KIAA1191, KIF5B, KPNA2, KPNB1, KRT80, KTN1, LAPTM4B, LASP1, LDHA, LDOC1,
LOC100288985, LOC100505937, LRP11, LRRC59, LSR, LY6E, LYPLA1, MAL2, MAPK6, MARCKSL1, ME1, MEA1, MGP, MGST1, MLF2, MMADHC, MORF4, MORF4L1, MRPL10, MRPL3, MRPL49, MRPL9, MRPS23, MT-CO3, MT-ND2,
MT-ND3, MT-ND4, MTCH1, MTCH2, MTHFD1, MYL12A, NAA20, NAA50, NACA4P, NAP1L1, NCOA3, NELFCD, NGRN, NHERF1, NHP2, NME1, NME1-NME2, NONO, NOTCH2NLA, NRAS, NRIP1, ODC1, OS9, P4HB, PA2G4,
PABPC3, PABPC4, PAPSS2, PARD6B, PCBP1, PCMT1, PCNA, PDIA6, PDLIM1, PDZD11, PEDS1, PFDN4, PFKP, PFN1, PGAM1, PGK1, PHB1, PHB2, PIR, PKIB, PKM, PLK2, PNMA1, PPA1, PPDPF,
PPIL1, PPP1CB, PPP1R15B, PPP2R1A, PPP3CA, PRKAR1A, PRMT6, PRR11, PRR13, PSAP, PSMA4, PSMA7, PSMC1, PSMC5, PSMC6, PSMD12, PSMD14, PSMG1, PTDSS1, PTMAP5, PTPRO, PTTG1, PTTG1IP, QARS, RAB10,
RAD23A, RAN, RARS1, RCN2, RNASEK, RNF114, RNFT1, RPL22L1, RPL26, RPL34, RPL36AL, RPL5, RPS14P3, RTL8C, RTN4, RUMY4, S100A10, S100A11, SCD, SCRN1, SCUBE2, SEC22B, SERINC1, SERPINA3, SF3B4,
SF3B5, SH3BGRL, SH3BGRL3, SHISA2, SLC19A2, SLC1A5, SLC35A4, SLC35B1, SLC39A6, SLC6A14, SMIM15, SNHG16, SNRPB, SNX3, SOD1, SPPL2A, SQLE, SRPRA, STIP1, SUCLA2, SUCO, SULF2, SUMO3, TALDO1, TDP2,
TMED2, TMEM14C, TMEM167A, TMEM97, TMSB10, TMX1, TOMM6, TPD52, TPD52L1, TPX2, TRAPPC1, TRIM16, TRIM28, TUBA1B, TUBB, TUBB3, TUBB4B, TUBB6, TUBD1, TUBG1, TUG1, TXNRD1, UBA1, UBA2, UBE2V1,
UFD1, USP32, USP32P2, UTP18, VCP, VDAC1, VDAC2, VMP1, WBP11, WSB2, WWP1, XBP1, XPOT, XRCC5, YBX1, YTHDF1, YWHAE, YWHAG, YWHAQ, YWHAZ, ZFAS1

Gene set: JMJD6 overexpression GSE31782 mcf7:432
Study: GSE31782
